Set: BB-52-LF37_10uM
Species: Homo sapiens
Database: Harmonizome dataset NIBR DRUG-seq U2OS MoA Box Gene Expression Profiles
Description: Dose=10uM, Saxagliptin, DP-IV) Inhibitors;DPP-IV;Dipeptidyl Peptidase IV (CD26 targeting DPP4 (Novartis, 11243969)
Link: https://pubchem.ncbi.nlm.nih.gov/compound/11243969
Set type: drug perturbation
Association: gene-drug perturbation associations by differential expression of gene following drug perturbation
Measurement: gene expression by RNA-seq

Increased expression (2):
VIM BOLA2B
